Organism: Homo sapiens
Source: Harmonizome dataset CM4AI KOLF21J CRISPRi Gene Perturbation Atlas
Set type: gene perturbation
Association: gene-gene perturbation associations by differential expression of gene A following perturbation of gene B
Measurement: gene expression by RNA-seq

Increased expression (229):
HLX, GNLY, BSND, CD19, PLIN4, CYP2E1, PGAM4, PEAR1, CLEC19A, GJA10, NPPB, OR52H1, SCG2, PLEKHG7, SLC6A18, CD274, CD6, SRMS, LRRD1, CLEC12A, SLC6A2, IYD, UCP3, SLC15A4, OLIG3,
SLC28A2, KCNE4, PTK6, B3GNT6, FAM216B, SLC39A12, MRC1, VCX, ABCA6, UBA7, LRRC10B, FSCN2, FOLR2, STAU1, RSPO1, DIRAS3, REN, STRA8, CXCL1, C1orf141, C1orf146, CYP4B1, ACKR5, MT3, GBP4,
GBP6, FMOD, IQCF1, OR1C1, GCSAM, SELL, DYNLRB2, ELFN2, SELE, H1-6, SPMIP9, DEFB109B, SMIM45, GLYATL1B, NFILZ, CCDC187, TBXT, LBHD2, VSIR, GATA3, LRRN4CL, PXDC1, CCR6, TRIM60, IRF5,
MAP1LC3C, PCDHA3, OR2A5, OR2A1, FPR3, SBK3, SAXO3, OR2J1, GOLGA6L4, GPR83, LRRC72, DDTL, CELA2A, CCR3, GDF10, AWAT2, TMEM235, OR51B5, TMPRSS11D, TBC1D10C, COX7B2, RGSL1, LCNL1, DNAH12, MR1,
MUC17, FNDC1, KRT4, SERPIND1, CIDEC, CCL15, CIDEA, CD177, ISLR, AGR2, GP2, CCDC185, CSTA, PKDREJ, SLC11A1, KLF2, MEFV, CDHR4, CLEC4D, CBX8, C11orf97, C11orf91, BTNL2, ALDH3B2, EFCAB3,
CGB7, URAD, CST7, C5AR2, FAM135B, PLGLB1, BAHCC1, ZPLD1, NT5C1B, GPR179, SEL1L2, CYP2D6, PLA2G2C, CEACAM20, ASCL3, C22orf31, ICAM2, IRX5, GOLGA8N, CRTAM, FXYD3, ITGA8, PADI6, OTOP2, IL9R,
SCNN1B, GH1, AQP1, LAMP5, SCNN1D, TRPM8, PIK3R6, SNTN, SYNGR4, DLX5, FOXP3, MAGEA12, ST18, PRH2, NUTM2B, PCDHA11, MOGAT3, GIP, TNFRSF10A, TGFB2, CYP2U1, CCT6A, RNF125, SERPINB8, RANGRF,
HIVEP3, METTL16, H2AC20, CC2D1B, SNX25, CERS2, CD22, FBXO21, PDE6A, SLC16A8, LHFPL1, CLC, GDE1, MTA2, CDK20, SMIM36, NECTIN4, ZNF804B, CD53, GSTT2B, KIRREL3, PTGIS, SEPTIN7, CHST3, H2AJ,
PLEKHF2, TOE1, MICAL1, MFF, GRHPR, POFUT3, CCNG2, DNAAF19, SZT2, TPM4, PARM1, MME, OTUD7B, PDZD4, CACNG8, CREBZF, CCDC66, VPS26C, PIGV, NKTR, RASGRP2, ABCA7, WDR47, LATS1, PHLDB3,
ASXL1, DHCR7, SEC14L4, LINGO1

Decreased expression (104):
- TEKT2 (tektin 2)
- OR56A4 (olfactory receptor family 56 subfamily A member 4)
- AKR7L (aldo-keto reductase family 7 like (gene/pseudogene))
- SPHK1 (sphingosine kinase 1)
- ABCA4 (ATP binding cassette subfamily A member 4)
- LHX6 (LIM homeobox 6)
- TMEM88 (transmembrane protein 88)
- RBM44 (RNA binding motif protein 44)
- TPH1 (tryptophan hydroxylase 1)
- IRX4 (iroquois homeobox 4)
- MAGEB17 (MAGE family member B17)
- RUFY4 (RUN and FYVE domain containing 4)
- NRGN (neurogranin)
- CXCL14 (C-X-C motif chemokine ligand 14)
- SHISAL2A (shisa like 2A)
- PCDHB12 (protocadherin beta 12)
- CYP2C19 (cytochrome P450 family 2 subfamily C member 19)
- MS4A4E (membrane spanning 4-domains A4E)
- UBQLNL (ubiquilin like)
- HSPA1L (heat shock protein family A (Hsp70) member 1 like)
- FBXO15 (F-box protein 15)
- CFAP299 (cilia and flagella associated protein 299)
- SYDE2 (synapse defective Rho GTPase homolog 2)
- MCHR1 (melanin concentrating hormone receptor 1)
- CA1 (carbonic anhydrase 1)
- DAW1 (dynein assembly factor with WD repeats 1)
- CYP4F12 (cytochrome P450 family 4 subfamily F member 12)
- DAPL1 (death associated protein like 1)
- INCA1 (inhibitor of CDK, cyclin A1 interacting protein 1)
- AMH (anti-Mullerian hormone)
- MUC1 (mucin 1, cell surface associated)
- PCDH12 (protocadherin 12)
- LCN15 (lipocalin 15)
- TMEM121 (transmembrane protein 121)
- TNFRSF6B (TNF receptor superfamily member 6b)
- MPL (MPL proto-oncogene, thrombopoietin receptor)
- AKR1D1 (aldo-keto reductase family 1 member D1)
- KIF27 (kinesin family member 27)
- ALDH1L1 (aldehyde dehydrogenase 1 family member L1)
- ZFAND5 (zinc finger AN1-type containing 5)
- UBC (ubiquitin C)
- SCT (secretin)
- PSMB9 (proteasome 20S subunit beta 9)
- NME8 (NME/NM23 family member 8)
- BACC1 (BPTF associated chromatin complex component 1)
- AKAP6 (A-kinase anchoring protein 6)
- B2M (beta-2-microglobulin)
- STX18 (syntaxin 18)
- NUDT4 (nudix hydrolase 4)
- TCEA2 (transcription elongation factor A2)
- RRP12 (ribosomal RNA processing 12 homolog)
- UBR1 (ubiquitin protein ligase E3 component n-recognin 1)
- APTX (aprataxin)
- TPRA1 (transmembrane protein adipocyte associated 1)
- LGALS3 (galectin 3)
- UNC5CL (unc-5 family C-terminal like)
- STX16 (syntaxin 16)
- GP1BA (glycoprotein Ib platelet subunit alpha)
- GPR18 (G protein-coupled receptor 18)
- THPO (thrombopoietin)
- HEPHL1 (hephaestin like 1)
- CYP2C8 (cytochrome P450 family 2 subfamily C member 8)
- ZBTB14 (zinc finger and BTB domain containing 14)
- OXR1 (oxidation resistance 1)
- RBM45 (RNA binding motif protein 45)
- C3orf49 (chromosome 3 open reading frame 49)
- POU2F3 (POU class 2 homeobox 3)
- TULP2 (TUB like protein 2)
- CLSTN2 (calsyntenin 2)
- IL20RA (interleukin 20 receptor subunit alpha)
- KCNAB3 (potassium voltage-gated channel subfamily A regulatory beta subunit 3)
- H2AC6 (H2A clustered histone 6)
- POMT2 (protein O-mannosyltransferase 2)
- EIF2S2 (eukaryotic translation initiation factor 2 subunit beta)
- RRP1B (ribosomal RNA processing 1B)
- EIF2D (eukaryotic translation initiation factor 2D)
- KCTD2 (potassium channel tetramerization domain containing 2)
- CHORDC1 (cysteine and histidine rich domain containing 1)
- PLAA (phospholipase A2 activating protein)
- SOD2 (superoxide dismutase 2)
- OBSL1 (obscurin like cytoskeletal adaptor 1)
- FANCC (FA complementation group C)
- HROB (homologous recombination factor with OB-fold)
- GFOD2 (Gfo/Idh/MocA-like oxidoreductase domain containing 2)
- ZXDB (zinc finger X-linked duplicated B)
- RALY (RALY heterogeneous nuclear ribonucleoprotein)
- STK4 (serine/threonine kinase 4)
- ZNF814 (zinc finger protein 814)
- BOK (BCL2 family apoptosis regulator BOK)
- UCK2 (uridine-cytidine kinase 2)
- GLE1 (GLE1 RNA export mediator)
- ARHGAP25 (Rho GTPase activating protein 25)
- UFL1 (UFM1 specific ligase 1)
- SLC48A1 (solute carrier family 48 member 1)
- MED13L (mediator complex subunit 13L)
- HSF5 (heat shock transcription factor 5)
- SOBP (sine oculis binding protein homolog)
- EBAG9 (estrogen receptor binding site associated antigen 9)
- TRIM8 (tripartite motif containing 8)
- LRIG3 (leucine rich repeats and immunoglobulin like domains 3)
- TGIF1 (TGFB induced factor homeobox 1)
- USP4 (ubiquitin specific peptidase 4)
- NEK2 (NIMA related kinase 2)
- CEP57 (centrosomal protein 57)

Set: GFPT2
glutamine-fructose-6-phosphate transaminase 2.  (NCBI Entrez Gene Database, 9945)
